Set: Pseudomonas aeruginosa_mouse_cultured airway epithelial cells_GDS3040_microbe:52
Species: Mus musculus
Database: Enrichr library Microbe Perturbations from GEO
Study: GDS3040
Set type: genes differentially expressed after infection
Resource: http://www.ncbi.nlm.nih.gov/geo/

Up-regulated or higher (365):
1110038B12Rik, 1200015M12Rik, 1200016E24RIK, Snhg16, 2410006H16Rik, C9orf72, 3930401B19Rik, Spmip11, 5830469G19Rik, 6820431F20Rik, Depp1, 9130008F23Rik, 9530029O12Rik, 9930031P18Rik, A130040M12Rik, Coxfa4l3, Abcc8, Acod1, Acsl4, Adamtsl5, Adig, Adm, Agrp, AI845619, Akap12,
Akr1b8, Ankub1, Anxa10, Apobec1, Arc, Areg, Arg1, Arg2, Arl5b, Arrdc4, Artn, Asns, Atf3, Atf4, AU015263, AW112010, Bag3, Bex2, Bhlhe40, Birc3, Bnip3, Btg2, C1s1, C2, C3,
C79946, Calcb, Casp4, Ccl20, Ccl3, Ccl4, Ccl5, Ccn1, Ccng2, Ccnl1, Cd177, Cd44, Cd68, Cd74, Cdc42ep2, Cdcp1, Cdkn1c, Cdr2, Ceacam1, Cebpd, Ch25h, Chac1, Chi3l1, Cidea, Cish,
Cited2, CLCA4, Cldn4, Clic4, Clk4, Csf2, Csf3, Csrnp1, Csrp1, Ctsc, Ctsz, Cxcl1, Cxcl15, Cxcl16, Cxcl2, Cxcl3, Cxcl5, Cxcr4, Cyba, Cybb, Ddit3, Ddit4, Dedd2, Dgat2, Dio1,
Dnajb1, Dusp1, Dusp4, Dusp5, Dusp6, E430024C06RIK, Edn1, Efna1, Egln3, Egr1, Ehd1, Eif4ebp1, Entpd3, Epha2, Ereg, Errfi1, Eva1a, Exoc3l4, Fabp5, Fam110c, Fam20c, Fam3d, Fas, Fcamr, Fgfbp1,
Fhad1, Flnb, Flt3l, Fos, Fosl1, Frk, Gadd45a, Gadd45g, Gas2l3, Gbp3, Gbp6, Gch1, Gclc, Gdf15, Ggt1, Glipr2, Gm14137, Gm15848, Gm2223, Gm3579, GM3601, Gm7334, Gpcpd1, Gramd1a, Gsdmd,
Gk, H2-Aa, H4c3, Hbegf, Hebp1, Herpud1, Hif1a, Hilpda, Hk2, Hmgcs1, Hmox1, Hpgds, Hs3st1, Hspa1a, Hspa1b, Hspa8, Hspb1, Hspe1, Icam1, Icosl, Id3, Idi1, Ier3, Ifi202b, Ifi205,
Ifngr2, Ifrd1, Il13ra2, Il1a, Il1b, Il1rn, Il6, Insig1, Irak3, Isg20, Itga2, Itgb6, Itln1, Jun, Junb, Klf4, Klf6, Krt16, Krt23, Krt6a, Krt85, Lif, Lilrb4a, LOC100504128, Lpin2,
Lrg1, Ltb, Ly6d, Ly6i, Mab21l3, Maff, Mmp12, Mmp13, Mmp23, Mndal, Morc1, Msmo1, Mt2, Mthfd2, Muc5b, Mvd, Mx1, Mxd1, Ncoa7, Ndrg1, Nfil3, Nfkbia, Nfkbiz, Niban1, Noct,
Noxo1, Nr1d1, Nr4a1, Il4i1b, Oaf, Olfm4, Optn, Orm1, Osgin1, Ovol1, P4ha1, Parm1, Parp8, Pdxk, Pdzrn3, Pfkfb3, Pglyrp1, Phlda1, Pigr, Pim1, Plac8, Plaur, Plet1, Plk2, Plk3,
Pmaip1, Pmvk, Ppp1r15a, Prdm1, Procr, Prrg4, Prss22, Prss30, Ptges, Ptgs2, Pthlh, Pvr, Rab11fip1, Rab20, Rab32, Rasd1, Rassf6, Rdh11, Rel, Relb, Rell1, Rnd3, Rnf183, Rnf19b, Saa3,
Sat1, Sdcbp2, Sectm1b, Sema4c, Serpina3g, Serpina9, Serpine1, Sfn, Siah2, Skil, Slc13a2, Slc16a1, Slc1a1, Slc1a4, Slc20a1, Slc25a33, Slc2a1, Slc2a6, Slc3a2, Slc5a1, Slc5a8, Slc6a14, Slc7a11, Slc7a5, Slco1a5,
Slpi, Smox, Snhg12, Spp1, Sprr1a, Sprr2a1, Sprr2d, Sprr2f, Sqstm1, Srgn, Srxn1, St3gal1, Stard4, Stbd1, Stc2, Steap4, Stom, Stxbp1, Styk1, Sult1c2, Sult1c1, Tamalin, Tec, Tgif1, Tifa, Timp1,
Timp3, Tiparp, Tlcd3a, Tlr2, Tmem171, Tnf, Tnfaip2, Tnfaip3, Tnfrsf10b, Tnfrsf11b, Tnfrsf12a, Tnfrsf23, Tnfsf13, Tnfsf9, Tnip1, Trib3, Trim15, Tubb2b, Tuft1, U90926, Ugcg, Uox, Upp1, Vasn, Vcam1,
Vegfa, Vnn1, Vnn3, Vps37b, W91776, Wfdc18, Wsb1, Zbbx, Zc3h12a, Zc3h12d, Zfand2a, Zfand5, Zfp36, Zyx

Down-regulated or lower (235):
9130015G15Rik, Ttc28, Ddi2, Rab19, Creb3l2, Slc36a1, Zfp955a, Tppp, Crtap, Dmrt2, Gal3st1, Dnase2a, Ttc13, Plch1, Acsm1, 9430025N12Rik, BC030336, 9930012K11Rik, Hes6, Cyp4a12a, Fgf1, Rptoros, Zbed4, Caap1, Fbxo17,
Fmo3, Fam13a, Usp46, Tmem41a, B230337E12Rik, Myb, Hsd17b4, LOC100504120, Tspyl4, Cavin4, Ect2, Irx5, Aldh3a1, Otud1, Ggact, Vsig10, Hes1, Zfp866, Gm16136, LOC100503611, AI429214, Trim2, Usp2, Lrrn3, Asb13,
Aqp5, Prr18, Arid1b, Tasor, Myh14, Fnta, Midn, Osbpl5, Pex12, Tnrc6c, Ptpn3, Ago4, Nudt12, Tm4sf1, Rfx7, Ccdc120, Gstt3, Lrrc26, Tmt1a2, Trim3, Gpr155, Tmt1a3, Osbpl8, Kcnj13, Higd1c,
Pygb, Zfp626, Sprtn, Hexim1, AI256396, Sipa1l3, Slc6a15, Deaf1, Kdsr, Plce1, Mettl18, Uqcc5, Hlf, Orai3, Kbtbd7, Arhgef26, Ank, Ntn4, Pkd2, Cyp2a5, Card10, Sertad4, Acaa1b, Slitrk6, Ackr3,
2010320M18Rik, A430108G06Rik, Ano1, C79468, Amer1, Pkp4, Gm8801, Fam171a1, Lrrc74b, Zfp74, H2ac25, AW046287, 4921509J17Rik, Otx1, 2310040G07Rik, Fastkd5, 4933415E08Rik, Smug1, Zfp322a, Tcta, Panct2, Csad, Zfp810, Igip, Cirbp,
Dolk, Adh1, Slc16a12, Poglut3, Pik3r1, Amotl2, Pm20d2, Nsmaf, Pex26, Pars2, Sox2, Mab21l4, Klhl42, Ppip5k2, Megf8, Cldn8, Hoxa1, Rnf170, Mier3, D630039A03Rik, Kti12, Srsf6, Mcf2l, Pdcd4, Exph5,
Casp8ap2, Sulf1, Zc3h4, Padi2, Card6, 9230114K14Rik, Ctdspl, Abcc4, St3gal5, Porcn, Fbxo33, Dbr1, Hoxb3, Nipa1, Man2a1, Sft2d3, Zmym1, H2ac23, Scgb3a2, Zfp251, Klhdc8a, Pmp22, Tmem18, Zfp362, E2f7,
Cyb5d1, Sesn1, Zfp65, Nanp, Aox3, 1810019D21Rik, Mxd4, Dmrta2, Zfp704, Krt4, Pdcd7, Pgap4, Tmt1a, Irgm1, Dpy19l4, Zfp11, 1110059G10Rik, 2010315B03Rik, Etfbkmt, Extl2, Med16, Crim1, Syde2, Lrif1, Scnn1g,
Stil, Sox21, Sesn3, Ehbp1, Rbbp9, Pxylp1, Slc16a7, Cyp4f15, Osbpl3, Zfc3h1, Wwc2, Map3k5, Mmd, Adh7, Nudt19, Id4, Rflnb, Ift54, B230354K17Rik, Cyp4b1, Irs1, Tst, Eef2k, Msrb2, Dsel,
Slc35e3, Padi1, Hycc1, Ajuba, Lgr6, Zfp696, Ngef, Adcy2, 2900054C01Rik, Cavin2
